# Cyclosporin A-70 mg/kg in Corn Oil-Rat-Liver-1d

Organism: Rattus norvegicus
Source: Enrichr library DrugMatrix
Set type: genes differentially expressed in rat or human cells and tissues after a compound
Resource: https://ntp.niehs.nih.gov/drugmatrix/

Up-regulated or higher (304):
Abcd3, Abhd8, Acaa2, Acadl, Acadm, Acadvl, Acat1, Acly, Acox1, Acox2, Acp2, Acsl3, Acsl4, Acss2, Adh4, Adtrp, Aig1, Akap4, Alb, Aldh3a2, Aldh6a1, Amfr, Ang, Ankrd13c, Anp32a,
Apoa2, Apoe, Aqp7, Arg1, Arl8b, As3mt, Asgr1, Atp5f1a, Atp5f1c, Avpr1a, Bckdhb, Bmp1, Btf3, C13h1orf115, C1s, C3, C5h1orf50, C8b, C9, Cd14, Cd1d1, Cdc42, Ces1c, Ces1e, Cfap20,
Cfl1, Chchd3, Chpt1, Churc1, Cidea, Clpx, Cnn3, Col18a1, Copz1, Cp, Cpt1a, Cpt1b, Cpt2, Cr1l, Crat, Creg1, Creld2, Csde1, Ctsf, Cyp1a2, Cyp2a2, Cyp2e1, Cyp51, Decr1, Depp1,
Desi2, Dhdds, Dnajb9, Dpys, Dusp11, Ebp, Eef1g, Egfr, Ehhadh, Ei24, Eif2ak4, Eif3h, Emc10, Enc1, Ephx2, Ergic1, Erlec1, Etfb, F10, F5, Fabp1, Fabp7, Fads1, Fads2, Fam162a,
Fasn, Fcgrt, Fkbp11, Fn1, Fos, Fth1, Furin, G6pc1, Gabarap, Gc, Gda, Gjd2, Gk, Glyatl2, Gmppa, Gnb1, Gsta3, Hacd2, Hacl1, Hadh, Hadhb, Havcr1, Herpud1, Hmgb1, Hmgcs1,
Hmgn1, Hnrnpk, Hsd17b10, HSD3B, Hspa8, Hspe1, Icam1, Idi1, Igfbp2, Il6r, Immt, Insig2, Itih3, Itih4, Kdelr2, Klf9, Pnp, Lamtor2, Lcat, Ldhal1, Lipc, LOC100910973, Lrp11, Lrpap1, Lrpprc,
Lss, Luc7l2, Lyve1, Macrod1, Magt1, Manf, Mat1a, Mbl1, Me1, Mgmt, Mif, Mrfap1, Mrnip, Mrpl27, Mrpl4, Mrps12, Msl2, Msmo1, Mst1, Mtarc2, Mtdh, Mterf4, Mtss1, Mvd, Mvk,
Mxd4, Myadm, Myd88, Ndufa3, Ndufb11, Ndufb7, Nedd8, Nfib, Nme2, Npm1, Nptxr, Nr0b2, Nsa2, Nudt7, Nupr1, Optn, Os9, P4hb, Pabir1, Paics, Park7, Pck1, Pdia3, Pdia4, Pdk4,
Pdpk1, Pemt, Perp, Pfdn2, Pfkfb1, Pgam1, Pitpnb, Plau, Plbd1, Pls3, Pmpca, Pnpla2, Pon1, Pon2, Ppcs, Prelid1, Psenen, Psma4, Psma6, Psmd2, Pum3, Pxmp2, Pxmp4, Qki, Rab6a,
Ran, Rbm25l1, Reln, Retsat, RGD1309362, RGD1564906, RGD1565157, Rnase4, Rnf10, Rpl18, Rpl23, Rpl32, Rpl6, Rps19, Rps20, Rps5, Rps7-ps20, Rps8, Rpsa, Sc5d, Sdc2, Sdf4, Sec11a, Sec11c, Secisbp2l,
Sephs2, Serpina3c, Slc10a1, Slc27a2, Slc3a2, Slc40a1, Smpd1, Smpdl3a, Snrpel1, Sod1, Sorbs1, Sparc, Spcs3, Spop, Srek1ip1, St3gal6, Stard10, Stradb, Sts, Stt3b, Sult1a1, Sult1b1, SULT1C1, Sult1c2a, Sult1e1,
Tcp1, Tgoln2, Timm13, Tmed10, Tmed2, Tmed9, Tmem14c, Tmem248, Tprg1l, Tram1, Tsku, Tusc3, Txnip, Ube2r2, UGT1A6, Ugt2b15, Uqcrh, Use1, Usp18, Vdac3, Vnn1, Vtn, Washc3, Wbp1l, Wsb2,
Xirp1, Ybx3, Yrdc, Zfp36l2

Down-regulated or lower (296):
Ppa1, Cyp2c11, Prdx1, Plg, Selenop, Slc38a2, Hprt1, Cavin3, Nrep, Cbs, Cpeb4, Cyp4f6, Capn15, Pfdn1, Nit2, Raly, Banf1, Gldc, Tpt1, Tbce, Nipsnap1, Asgr2, Sdf2l1, Sdhb, Stac3,
Bfar, Snw1, Apoa1, Gck, Ndufaf8, Gamt, Tspan12, Acy1, Cyb5a, RGD1561181, Ddx1, Mgat3, Pah, Helz2, Fgb, Mrps7, Pts, Cmpk1, Azgp1, Tm4sf4, Isca2, Cxcl12, Gbe1, Lrp1, Dnase1l3,
Smad5, Cyp2c22, Acaa1b, Psma5, Inhbe, Pmvk, Tmem205, LOC120101643, Tmub1, Pigr, Dhtkd1, Plaat3, Akr1d1, Dusp2, Hao2, Map2k5, Psma1, Fam120a, Rbm39, Sar1b, Plbd2, Sds, Emc3, Gclc, Cdh1,
Abcb11, Rcl1, Serf2, Slc25a30, Echs1, Serpina3m, C4bpb, Ethe1, Ctdsp1, Tbca, Maob, Slc22a1, Mgat4b, Serpina3n, Pbld1, LOC302085, Rnf19a, Acsl1, Tars1, Faap24, Grhpr, Phlda3, Ccdc47, Cycs, Gstt3,
Spp2, Gckr, Psmc4, Ppp1r3c, Nr1h4, Tst, Mgst1, Apoa5, Prodh2, Slc22a7, Mtarc1, Psmc2, Dynlt3, Rbp1, C5l1, Scn4a, Cebpa, Sumo3, Cfi, Rai14, C9h2orf69, Mdh2, Aadac, Klkb1, Ppp4r3a,
Csrp1, Ctsh, Csad, Khk, Serpind1, LOC682398, Sert1, Urah, Ghdc, Psmb7, Zfand6, Nr1h3, Ugp2, Uox, Ca3, Fgfr2, Gsta2, Glod5, Katnbl1, Mtch2, Ephx1, Cyp3a18, Eif5, Psmc1, Pgap6,
Cdo1, Sypl1, Gdi2, Upb1, Ammecr1l, Rpl12, Oxa1l, Mcee, Marchf6, Pfdn5, Nfe2l2, Dio1, Pttg1ip, Crot, Ube2g2, Pecr, Popdc2, Hp, Gjb1, Cd302, Pccb, Tmed7, Pklr, Eif4a1, Tmem176a,
Chst10, Akr7a3, Atp5mc2, Timm10, Dapk1, Abat, Babam2, CES5, Tmem256, Amacr, Gstm1, Psma2, Slc25a3, Cmbl, Hmga2, Rpl39, Orm1, Mrps5, Napa, Aspg, Ldha, Rab11a, Mrps33, Pgk1, Serpina11,
Ibsp, Spon2, Proc, Hhex, Rarres2, Eef1b2, Tubb4b, Cyp2c6, C4bpa, Dpyd, Esd, Haao, Nr3c1, Eif2s1, Msrb1, Stmp1, Usp38, Alad, Snx5, Sult2a1, Mpc1, Asxl1, Lman1, Eif4g2, Bsg,
Taldo1, Akr1c14, Slc22a18, Apoc1, Vps51, Smim7, Rmnd5a, Nubp1, Pacc1, Ahcy, Tfrc, Nit1, Cth, Iah1, Dgat2, Rida, Rraga, Prph, Rps15, Eci3, Srd5a1, Phb2, Cops9, Gnmt, Abcc6,
Srsf5, Osgin1, Cpb2, Aox1, Apcs, Ddc, Slc66a2, Rpl10, Atp5mc3, Tacr1, Psme4, Trappc1, Uqcrc2, Atp6ap2, RGD1565889, Atp5mc1, Papss1, Selenbp1, Ftcd, Rtcb, Akr1a1, Dmgdh, Sigmar1, Adora3, Alcam,
Ctsc, Kmo, Serping1, C18h18orf32, Hsd17b6, Nlgn2, Hsd17b2, Atp6v0b, Mrps23, Sdhd, Cox5a, Npc2, Abcc2, Sars1, Slc19a2, Smim14, Pld2, Baat, Cdc50a, Mogs, Rps17
